# NSC19883

Organism: Homo sapiens
Source: Enrichr library Proteomics Drug Atlas 2023
Set type: proteins whose abundance changes after treatment with a compound
Resource: https://www.nature.com/articles/s41587-022-01539-0

Up-regulated or higher (147):
ABHD17C, ADAT1, ADM, AEBP2, ALKBH1, ALPK1, AP1S2, ASPHD2, ATL1, ATP6V0A2, ATP6V0D1, AURKAIP1, BAIAP2, BCAM, BDH2, BFAR, BUD23, CAPN6, CARD10, CD58, CDC25A, CDK10, CIAO2A, CIZ1, CNTLN,
CNTRL, COP1, COPS4, COX15, CTNND2, DCLRE1B, DEPDC1B, DIP2C, DNAAF2, DNMT3A, DRC4, EIF3K, ELOB, EPOP, EWSR1, FAAH, FAM53B, FBXL20, FSIP2, GAS2L1, GNB5, GPANK1, GPSM2, HECW1, HOXB7,
HYKK, IFITM3, IMMT, INPP5A, IRF2, ISCA2, KAT14, KCNK1, KCTD13, KIAA0930, KMT2B, KSR1, KSR2, LATS1, LCORL, LRRC14, LRRC58, LSM3, MAFG, MAGEF1, MCRIP2, MDM2, METAP2, MGA, MIIP,
MINDY4, MPV17L2, MYT1, NCDN, NDFIP1, NDFIP2, NFKBIL1, NMRK1, NOP10, PGLS, PGRMC1, PHACTR2, PIMREG, PIP, PLEKHA6, POLI, POLR2L, PPP2R2D, PPTC7, PRRG1, PSMB10, PUSL1, RASSF2, RBL2, RFT1,
RFTN1, RIPK4, RND3, RNF17, RPE, RPP25, RSL24D1, RXYLT1, SARDH, SCARA3, SCLT1, SEL1L3, SELENOK, SLC25A23, SLC2A13, SLC39A14, SLC41A1, SMAD9, SNX15, SON, SPATA2, SPPL3, SRRD, SULT1C2, SYBU,
SYDE1, TAPT1, TBC1D8, TCHP, TEN1, THAP1, TMEM131L, TMEM222, TMEM242, UBC, UBE3D, UBXN2B, WDFY2, WDR20, WDR35, WIZ, ZBTB44, ZC3H12A, ZNF250, ZNF444, ZNF480, ZNF496

Down-regulated or lower (143):
- AASDH (aminoadipate-semialdehyde dehydrogenase)
- ABLIM2 (actin binding LIM protein family member 2)
- ABTB1 (ankyrin repeat and BTB domain containing 1)
- ACBD5 (acyl-CoA binding domain containing 5)
- ADIRF (adipogenesis regulatory factor)
- ALG2 (ALG2 alpha-1,3/1,6-mannosyltransferase)
- ALS2 (alsin Rho guanine nucleotide exchange factor ALS2)
- ANAPC16 (anaphase promoting complex subunit 16)
- ANP32A (acidic nuclear phosphoprotein 32 family member A)
- APOE (apolipoprotein E)
- ARFGEF3 (ARFGEF family member 3)
- ASIC1 (acid sensing ion channel subunit 1)
- ASXL2 (ASXL transcriptional regulator 2)
- BAG3 (BAG cochaperone 3)
- BBS10 (Bardet-Biedl syndrome 10)
- BCL7C (BAF chromatin remodeling complex subunit BCL7C)
- BDP1 (BDP1 general transcription factor IIIB subunit)
- BHLHA15 (basic helix-loop-helix family member a15)
- BLOC1S3 (biogenesis of lysosomal organelles complex 1 subunit 3)
- BLOC1S6 (biogenesis of lysosomal organelles complex 1 subunit 6)
- BORCS5 (BLOC-1 related complex subunit 5)
- BORCS6 (BLOC-1 related complex subunit 6)
- BRD10 (bromodomain containing 10)
- C2CD2L (C2CD2 like)
- CA8 (carbonic anhydrase 8 (inactive))
- CABLES1 (Cdk5 and Abl enzyme substrate 1)
- CCDC34 (coiled-coil domain containing 34)
- CCDC57 (coiled-coil domain containing 57)
- CCNYL1 (cyclin Y like 1)
- CEBPB (CCAAT enhancer binding protein beta)
- CES2 (carboxylesterase 2)
- CHTOP (chromatin target of PRMT1)
- CKS1B (CDC28 protein kinase regulatory subunit 1B)
- CKS2 (CDC28 protein kinase regulatory subunit 2)
- CRELD2 (CRELD disulfide isomerase 2)
- CRIM1 (cysteine rich transmembrane BMP regulator 1)
- DBI (diazepam binding inhibitor, acyl-CoA binding protein)
- DSTYK (dual serine/threonine and tyrosine protein kinase)
- DTX2 (deltex E3 ubiquitin ligase 2)
- EBAG9 (estrogen receptor binding site associated antigen 9)
- ELF1 (E74 like ETS transcription factor 1)
- ENC1 (ectodermal-neural cortex 1)
- ENOX2 (ecto-NOX disulfide-thiol exchanger 2)
- ESYT2 (extended synaptotagmin 2)
- F11R (F11 receptor)
- FAM120C (family with sequence similarity 120 member C)
- FAS (Fas cell surface death receptor)
- FBXL4 (F-box and leucine rich repeat protein 4)
- FBXO45 (F-box protein 45)
- FKBP1A (FKBP prolyl isomerase 1A)
- FKTN (fukutin)
- GK (glycerol kinase)
- GLMP (glycosylated lysosomal membrane protein)
- HIVEP1 (HIVEP zinc finger 1)
- HM13 (histocompatibility minor 13)
- HMOX1 (heme oxygenase 1)
- HSH2D (hematopoietic SH2 domain containing)
- HSPE1 (heat shock protein family E (Hsp10) member 1)
- ICAM5 (intercellular adhesion molecule 5)
- IGBP1 (immunoglobulin binding protein 1)
- IKBKG (inhibitor of nuclear factor kappa B kinase regulatory subunit gamma)
- ILRUN (inflammation and lipid regulator with UBA-like and NBR1-like domains)
- IQSEC2 (IQ motif and Sec7 domain ArfGEF 2)
- KBTBD8 (kelch repeat and BTB domain containing 8)
- MAP4K4 (mitogen-activated protein kinase kinase kinase kinase 4)
- MBOAT2 (membrane bound glycerophospholipid O-acyltransferase 2)
- MCRIP1 (MAPK regulated corepressor interacting protein 1)
- MED12L (mediator complex subunit 12L)
- MED13 (mediator complex subunit 13)
- MIB2 (MIB E3 ubiquitin protein ligase 2)
- MLXIPL (MLX interacting protein like)
- MRPL35 (mitochondrial ribosomal protein L35)
- MRPL50 (mitochondrial ribosomal protein L50)
- NDUFS6 (NADH:ubiquinone oxidoreductase subunit S6)
- NEBL (nebulette)
- NECTIN1 (nectin cell adhesion molecule 1)
- NFATC1 (nuclear factor of activated T cells 1)
- NPHP4 (nephrocystin 4)
- NRBF2 (nuclear receptor binding factor 2)
- NTN1 (netrin 1)
- NUCB2 (nucleobindin 2)
- OTUB2 (OTU deubiquitinase, ubiquitin aldehyde binding 2)
- OTUD3 (OTU deubiquitinase 3)
- PACC1 (proton activated chloride channel 1)
- PACS2 (phosphofurin acidic cluster sorting protein 2)
- PCBD1 (pterin-4 alpha-carbinolamine dehydratase 1)
- PDRG1 (p53 and DNA damage regulated 1)
- PHLDB3 (pleckstrin homology like domain family B member 3)
- PHLPP2 (PH domain and leucine rich repeat protein phosphatase 2)
- PHPT1 (phosphohistidine phosphatase 1)
- PLAU (plasminogen activator, urokinase)
- PML (PML nuclear body scaffold)
- POLR2J (RNA polymerase II subunit J)
- PPP1R14B (protein phosphatase 1 regulatory inhibitor subunit 14B)
- PRR3 (proline rich 3)
- PYGO2 (pygopus family PHD finger 2)
- RASAL1 (RAS protein activator like 1)
- RCN1 (reticulocalbin 1)
- RGP1 (RGP1 partner of RAB6A GEF complex)
- RHBDD1 (rhomboid domain containing 1)
- RNF168 (ring finger protein 168)
- RNF4 (ring finger protein 4)
- RWDD1 (RWD domain containing 1)
- SDCBP (syndecan binding protein)
- SERINC5 (serine incorporator 5)
- SF1 (splicing factor 1)
- SGMS2 (sphingomyelin synthase 2)
- SLC16A10 (solute carrier family 16 member 10)
- SLC25A28 (solute carrier family 25 member 28)
- SLC26A2 (solute carrier family 26 member 2)
- SMARCC2 (SWI/SNF related BAF chromatin remodeling complex subunit C2)
- SNRPC (small nuclear ribonucleoprotein polypeptide C)
- SNTB1 (syntrophin beta 1)
- SSNA1 (SS nuclear autoantigen 1)
- STARD3NL (STARD3 N-terminal like)
- STX10 (syntaxin 10)
- TACSTD2 (tumor associated calcium signal transducer 2)
- TADA2A (transcriptional adaptor 2A)
- TBC1D22B (TBC1 domain family member 22B)
- TMCC3 (transmembrane and coiled-coil domain family 3)
- TMEM192 (transmembrane protein 192)
- TMEM87B (transmembrane protein 87B)
- TMUB2 (transmembrane and ubiquitin like domain containing 2)
- TPM3 (tropomyosin 3)
- TYW5 (tRNA-yW synthesizing protein 5)
- UBE2J1 (ubiquitin conjugating enzyme E2 J1)
- UBL4A (ubiquitin like 4A)
- UHMK1 (U2AF homology motif kinase 1)
- VMA12 (vacuolar ATPase assembly factor VMA12)
- VMA22 (vacuolar ATPase assembly factor VMA22)
- WASHC3 (WASH complex subunit 3)
- WWOX (WW domain containing oxidoreductase)
- ZFHX3 (zinc finger homeobox 3)
- ZFP62 (ZFP62 zinc finger protein)
- ZHX2 (zinc fingers and homeoboxes 2)
- ZNF142 (zinc finger protein 142)
- ZNF185 (zinc finger protein 185 with LIM domain)
- ZNF268 (zinc finger protein 268)
- ZNF410 (zinc finger protein 410)
- ZNF518A (zinc finger protein 518A)
- ZNF646 (zinc finger protein 646)
- ZRANB1 (zinc finger RANBP2-type containing 1)
- ZYX (zyxin)
